# CRCGN010_HEPG2_24H:J12

Organism: Homo sapiens
Source: Harmonizome dataset Carcinogenome Chemical Perturbation Carcinogenicity Signatures
Set type: small molecule perturbation
Association: gene-small molecule perturbation associations by differential expression of gene following small molecule perturbation
Measurement: gene expression by L1000 assay

4-(1-methyl-2-oxohydrazino)-1-(3-pyridinyl)-1-butanone 0.63 um perturbation at 24 h in HEPG2 (Carcinogenome)

Increased expression (27):
CXCL2 RPP38 BZW2 CLPX UBQLN2 CCL2 LCN2 MYLK TREM1 STIMATE CBR3 AXIN1 MEST IDE CRTAP ADAM10 GPER1 CCNF NOSIP EVL IKBKE PRKCH SNCA SSBP2 ADGRG1
PLSCR3 ZNF589

Decreased expression (29):
- IARS2 (isoleucyl-tRNA synthetase 2, mitochondrial)
- ZMIZ1 (zinc finger MIZ-type containing 1)
- ZNF586 (zinc finger protein 586)
- TP53BP2 (tumor protein p53 binding protein 2)
- CCDC86 (coiled-coil domain containing 86)
- CAB39 (calcium binding protein 39)
- DNAJA3 (DnaJ heat shock protein family (Hsp40) member A3)
- LDHD (lactate dehydrogenase D)
- MAP4K4 (mitogen-activated protein kinase kinase kinase kinase 4)
- OXA1L (OXA1L mitochondrial inner membrane insertase)
- ZDHHC6 (zDHHC palmitoyltransferase 6)
- CHMP4B (charged multivesicular body protein 4B)
- LOC124907782 (dual specificity protein phosphatase 22)
- COG2 (component of oligomeric golgi complex 2)
- NRIP1 (nuclear receptor interacting protein 1)
- TLR4 (toll like receptor 4)
- HMGCS1 (3-hydroxy-3-methylglutaryl-CoA synthase 1)
- CRK (CRK proto-oncogene, adaptor protein)
- RNF167 (ring finger protein 167)
- EDEM1 (ER degradation enhancing alpha-mannosidase like protein 1)
- YME1L1 (YME1 like 1 ATPase)
- CTSD (cathepsin D)
- VAT1 (vesicle amine transport 1)
- NBPF3 (NBPF member 3)
- ADI1 (acireductone dioxygenase 1)
- ATP6V1D (ATPase H+ transporting V1 subunit D)
- GNAS (GNAS complex locus)
- GDPD5 (glycerophosphodiester phosphodiesterase domain containing 5)
- EIF5 (eukaryotic translation initiation factor 5)
